Set: Bcl2 Shp Fgf15 H19 GSE67972 1
Species: Mus musculus
Database: Enrichr library RNAseq Automatic GEO Signatures Mouse
Study: GSE67972
Set type: genes differentially expressed between conditions of a GEO RNA-seq study

Up-regulated or higher (250):
Src, Tuft1, Pnrc1, Rrm2, Myh10, Rab3d, Mthfr, Cyb5r1, Ipo5, Rplp2, Osbpl10, Ctc1, Rims2, Cpe, Nrm, Ehhadh, Plekha1, Frk, C77370, Mbd1, Dgkd, Tagln2, Epn2, Kctd3, Ccne2,
Itpripl2, Rbbp7, Rb1, Gtf2ird1, Nedd9, Naip2, Anxa2, Tmsb10, Midn, Dusp4, Zfp568, Ptpn21, Arl6ip5, Rps6ka1, Mafk, Kdm4a, Atad2, Fbp2, Pygb, Esyt2, Tceal9, Tspan3, Pxylp1, Fat1, Mcm4,
Mmp14, Nsd2, Stmn1, Lcn2, Zfand5, Arhgef2, Mast2, Gm29603, Peg3, Grn, Lonp1, Serpina7, Icam1, Otud1, Zfp36l2, Slc25a4, Cdc42se1, Rbbp8, Kpnb1, Nfkb2, Atp5if1, Cstb, Map4k4, H3c8, Ca2,
Sesn2, Rhpn2, Lig1, Mcm3, Tuba8, Ctps1, Rras2, Mapkapk2, Ddit3, Pkm, Gm4202, Tgif1, Dmpk, Mdm2, Tubgcp2, Cnot9, Foxp4, Tnfrsf12a, Sack1g, Parm1, Dync1li2, Ptpn23, Tm4sf4, Elapor1, Rit1,
Cc2d1a, Enc1, Sulf2, Tpm4, Sars1, Usp43, Aldoa, Pvr, Ywhah, Cdc42ep5, Plce1, Rap1gap, Gse1, Rhoc, Emp2, Kitl, Traf3, Vim, Spats2, Dot1l, Plin2, Stom, Sytl5, Ncoa7, Nedd4l,
Pdlim1, Pcna, Synpo, Gars1, Tubb6, Lama5, Ccne1, Myo15b, Ddit4l, Atf4, Spire2, Il22ra1, Tjp2, Ttll7, Brca1, Cd151, Eif4enif1, Cdk17, Dnmt1, Actg1, Ccp110, Ypel2, Vars1, Dhrs13, Tacc2,
Fbxw11, Trim47, Tmem119, Smox, Add1, Prrg4, Rasal1, Agfg1, Alpl, Rnps1, Plk2, Ccdc107, Slc16a6, Eid1, Oser1, Tubb5, Cdk2, Cast, H2-Q6, Cd9, RP24-560O24.2, Cdkn1a, Mtmr11, Tbc1d1, Mapk3,
Ddias, Mcm2, Nrg1, Cd93, Chd4, Krt20, Tmprss2, Cdc25a, Arl8a, Gtpbp2, Morf4l2, Cystm1, Asxl1, Fignl1, Lmna, Lipn, Prmt2ip, Plin3, Chka, Prune1, Krt18, Rbpms, Il10rb, Myo1c, Rassf1,
Mthfd1l, Ddx39b, Polk, Trmt2a, Rps15a-ps5, Sav1, Trib3, Eps8l2, Thop1, Asns, Ilf3, Cep170b, Apobec1, Rcc2, Phlda3, Spon2, Pwwp3b, Klf6, Dsp, Ypel4, Krt23, Sox4, Ets2, Epdr1, Clic4,
Pgd, Tcf19, Mcm7, Mrtfb, Dnttip1, Acot2, Ddx28, Tmem176b, Pck2, Cdk4, Tuba1b, Llgl1, Arhgap27, Mex3c, Tgm2, Nt5e, Cdca4, Cep192, Slc3a2, Mfge8, Myo7b, Ppil1, Limk2, Thbs1, Bco1

Down-regulated or lower (250):
4933427I04Rik 5730480H06Rik A330044P14RIK Abat Abhd18 Abtb3 AC182748.2 Acadsb Acsm1 Acsm5 Acss2 Acss3 Adgrb3 Adgrf5 Adgrv1 Adh4 Agmo Akr1c14 Akr1c20 Akr1c6 Akr1d1 Albfm1 Aldh6a1 Aldh7a1 Ank2
Aox3 Apoa2 Apoc1 Apol7a Apon Arhgef15 AW822252 Bdh2 C8g Ca5a Ca5b Ca8 Ccdc34 Cckar Cd1d1 Cdk14 Ceacam1 Ces1b Ces1c Ces1e Ces2a Ces3b Cfhr3 Clcn2 Cldn34c1
Cntn3 Crx Csrp3 Ctcfl Cyp2a12 Cyp2c23 Cyp2c29 Cyp2c37 Cyp2c50 Cyp2c54 Cyp2d22 Cyp2d26 Cyp2e1 Cyp2u1 Cyp3a25 D430041D05Rik Dbt Dhrs7l Dhtkd1 Dpp10 Dpp4 Dpys Dsg1c Dynlt1c Echdc1
Echdc3 Elovl6 Enpep Erap1 Exph5 F13b F5 F830016B08Rik Fah Fn3krp Gapdhrt Gbp10 Gbp2b Gcsh Glrx2 Glul GM10038 GM10718 Gm10780 Gm10912 Gm15481 Gm16332 Gm18716 GM20678 Gm21788
Gm2316 Gm28362 Gm29352 Gm3052 Gm44845 Gm45105 Gm4841 Gm57858 GM9864 Gm9978 Gnaz Grin2b Grk1 Gsta3 Gulo H4c16 Hddc3 Hectd2 Hexd Hibadh Homer2 Hpgd Hsd11b1 Hsd3b2 Hsd3b3
Ido2 Ift25 Il11 Il1rap Impg2 Inmt Iyd Kcnq3 Kif24 Klkb1 Lactb Ldhd Lhfpl4 Lhpp Lin7a Lipg Lrit1 Lsm6 Maob Mcmdc2 Mgam Mims1 Mme Mmut Mpv17l
Mrgpre Msh3 mt-Atp8 mt-Cytb mt-Nd3 mt-Nd4 mt-Nd4l mt-Nd5 mt-Nd6 Mug1 N4bp2 Naaladl2 Nadk2 Nat8f1 Nat8f2 Ndrg2 Neb Nr1i3 Hrg Nudt16 Nudt7 Nxpe2 Oat Ociad2 Or1ab2
Or2v1 Otc Otoa Paqr3 Pde9a Pdk1 Pecr Phex Pigr Plcd4 Pm20d1 Pon1 Pot1b Prdm11 Prl8a1 Prlr Prodh Prodh2 Prokr2 Proz Prr5 Rdh1 Rdh16 Reg2 Rgn
RP23-234F23.1 S100a1 Samd13 Scd1 Scnn1a Scrn3 Serpina6 Shpk Skint8 Slc10a1 Slc13a1 Slc16a2 Slc1a2 Slc1a7 Slc22a1 Slc22a30 Slc25a16 Slc27a5 Slc2a2 Slc31a1 Slc9b2 Slco1b2 Slco2b1 Sord Sucnr1
Sult1b1 Sult2a8 Suox Teddm2 Tenm1 Them7 Tnr Trank1 Tspan18 Ufl1 Ugt1a5 Ugt1a6b Ugt2a3 Ugt2b36 Ugt3a1 Ugt3a2 Unc5c Upb1 Usf3 Usp17la Vipr1 Vmn1r-ps73 Zfp277 Zfp697 Zfp964
